Organism: Homo sapiens
Source: Enrichr library LINCS L1000 Chem Pert
Set type: genes differentially expressed after treatment with a drug or compound
Resource: https://clue.io/

Up-regulated or higher (139):
AASS ABI2 ABR ADA ADAMTS8 ADCYAP1 AKAP8L AKAP9 ALDH3A2 ALG8 ANGEL2 APMAP ARID4B ATP2A3 ATP2B2 ATP5F1D ATXN2L AURKA AVEN BAP1 BCLAF1 BTF3P11 C11orf71 C2CD3 C5
C6orf62 CALHM2 CALU CAP2 CASP1 CBLL1 CCDC59 CCND1 CCR9 CCT8 CD44 CDC14B CEP104 CFH CHCHD7 CHD8 CHRD CLEC16A CLN8 CMAS CNOT8 COCH COLGALT2 CORO1A CREB3L1
DCAF11 DECR2 DICER1 DIMT1 DPM2 DSG2 DZIP1 ENPP1 ERG FBLN2 FN1 FOXC2 GOLGA2 H2BC8 HLF HLTF HNRNPA3 HSP90B1 HSPA1L HTR3A HTR5A HUNK HUS1 IDUA IFI44L
IFNGR1 IGF2R IGFALS IGKC IL16 IL17RC ITGA2B ITGA7 ITGB2 ITGBL1 JAK3 KCNJ12 KERA KLHL26 L1CAM LAMB4 LHX1 LOX LSM14A MAP2K2 MAP3K7 MAP4K5 MARS1 MEIS3P1 MELK
MPC2 MSX1 MT1G MTMR7 NABP1 NBR1 NCR3 NOTCH1 NOX4 NPBWR2 NPHP4 NPM1 NPTN NPY NR0B1 NR3C1 NREP OLFML2B PHGDH PMAIP1 PNOC PRCP PTK2B PTPRC PTPRF
REEP5 RENBP RNF167 TADA3 TCF20 TCP10L3 TEAD3 TGFB2 ULK2 UTP14A WSB1 ZNF148 ZNF512B ZNF586

Down-regulated or lower (59):
AASDHPPT ADAM28 ADAM3A ADCY2 AP3S2 ARHGAP25 ASB1 ATP6V1D BDH2 BHLHE40 BLVRA CACNB1 CAPNS1 CAPRIN1 CASKIN2 CCDC33 CDC14B CDK7 CDKL5 CEP83 CHD3 CLPP COPB2 CSTF1 DAXX
DHRS2 DHX29 DIAPH1 DYNLL1 EGFR EPRS1 EVA1B EXD2 FBXO11 FKBP4 GP2 GPRC5B GRB10 H2AC8 HAND2 HMGN4 HRK IGF2R JADE2 JMJD6 KDSR LSR MYL9 OXA1L OXCT1
POP4 PSMB10 RTN2 SATB1 SCP2 TNFRSF21 TOR1A TXNL4B ZMYM2

Set: CPC008 A375 24H-ncgc00182393-01-10.0
